Set: Nimetazepam-122 mg/kg in CMC-Rat-Liver-3d
Species: Rattus norvegicus
Database: Enrichr library DrugMatrix
Set type: genes differentially expressed in rat or human cells and tissues after a compound
Resource: https://ntp.niehs.nih.gov/drugmatrix/

Up-regulated or higher (303):
Nr0b2, Nit1, Tmem53, Cox7a2l, Decr1, Zeb1, Amigo3, Bnip3l, Galnt2, Rab17, Fbxw5, Hsd17b2, Emc3, Gstt3, Capn15, Isyna1, Fahd2a, Ncln, Cdip1, D2hgdh, Bsg, Pttg1ip, Vegfa, Rhog, Copz1,
Tmem205, Psmd4, Fabp1, Psmb3, Apoa1, Rps6, Mrps23, Mpnd, Puf60, Eif5, Cisd3, Rpl39, Klkb1, Ephx2, Eci3, Nudt16l1, Scn4a, Rpsa, Proc, Man2c1, Xylb, Slc22a7, Acaa2, Glod5, Phlda3,
Nsun2, Tst, S100a16, Rps3a, Ccs, Pigr, Mrpl16, Urah, Abtb2, Diaph1, Lias, Eef2, Cd74, Rpl10, Khk, Pgap2, Ebpl, Grhpr, Pbld1, Dynll2, Comtd1, Slc39a4, Oxa1l, Mtarc2, Cideb,
Ip6k1, Tubb4b, Mrpl9, Rbp1, Nme3, Cops4, Ldhd, Acadl, CES5, Adh4, Ftcd, Slc22a1, Abcb6, Cyp3a23-3a1, Apoc1, Cog2, Ndufb10, Pold4, Clu, Thap3, Rarres2, C1qa, Srd5a1, Sod1, Mgmt,
Psma4, Atp5mc1, Lhpp, Rnf128, Ndufa5, Abcc6, Mrpl52, Mpp1, Ninj1, Dnpep, Dnlz, Dhrs11, Wbp1l, Hexa, Naxe, Ubxn6, Mst1, Ttc1, Isoc2b, Ndufs7, Acsm2, Fabp7, Clk4, Tacr1, St3gal6,
Dus1l, Psmd2, Trappc6a, Bckdhb, Ywhag, Fkbp11, Tmed9, Pmpca, C1qb, Pemt, Tcp1, Psmd3, Alad, Serping1, Esd, Slc25a30, Ctdsp1, Kptn, Vps51, Itih4, Slc66a2, Creld2, Cavin3, Banf1, Med1,
Serpina3n, Macrod1, Stbd1, Cpt1a, Rpl10a, Mrps12, Dohh, Mrpl43, Psmc2, Lrp1, Hmga2, Stard10, Ppp1ca, Pacc1, Osgin1, Cox19, Kdelr1, Serpina3c, Rpl6, Abcb11, Psmb10, Akr7a3, Rps19, Plbd2, Aifm1,
Rex1bd, Rps11, Hspa8, Acads, Acaa1b, Atp5f1d, Akr1a1, Atp5f1c, Ubl4a, Rps10, Exosc5, Use1, Gsta2, Mrps35, Selenow, Bola1, Nqo1, Prxl2b, Cops6, Mpst, Lman1, Azgp1, Rpl12, Plpp3, Lamtor2,
Rexo2, Psme1, RGD1564906, C13h1orf115, Mxd4, Ephx1, Polr2i, Immt, Tpsb2, Slc22a18, Col18a1, Ctsl, Trappc1, Trim28, Stmn1, Dhrs1, Cnppd1, Cuta, Glyatl2, Msrb1, Gcgr, Cyp4f6, Popdc2, Acy1, Atp9b,
Ugdh, Plpp2, HSD3B, Carhsp1, Uap1l1, Cxcl9, Haao, Adra2b, Osbpl9, Cdh17, Psmb7, Tmem14c, Zdhhc16, Gda, Lrpap1, Cyp2c6, Abtb1, Hacl1, Wbp2, Ddc, Ap2m1, Nipsnap1, Rab29, Grpel1, Sdf2l1,
Cyp3a18, Gmppa, Hspa5, Ahcy, Fuca1, Atp6v1c1, Tmem176a, Pck1, Pxmp2, LOC679725, Pitpnb, UGT1A6, Timm13, Map2k5, Etfb, Anapc11, Psme2, Perp, Rps15, C9, Sparc, Mbd3, Rnf19a, Ttn, Akap8l,
Tgm2, F5, Rbbp7, Hmgn1, Yipf1, Smad5, Tcea3, Acadvl, Pabir1, Aox1, Retsat, Dcxr, Cyp2e1, Nr1h3, Pdlim1, Tsen34, Marf1, Srrm2, Mrpl28, Urod, Ivd, Lamp1, Etf1, Psmc4, Nop53,
Sars1, Abhd2, Rnaset2

Down-regulated or lower (297):
Aadac, Aadat, Acadm, Acly, Acox1, Acsl1, Acsl4, Acss2, Acta2, Actl6a, Adh1c, Adhfe1, Adss2, Adtrp, Akr1c14, Akr1d1, Alas2, Alb, Aldh3a2, Ang, Ankrd13c, Anpep, Apcs, Apoa5, Apoe,
Araf, Arf4, Arl6ip5, Tat, Atp5f1a, Atp5mc2, Atp5mc3, Atp5pb, Avpr1a, Baat, Bcap31, Bet1, Bkgd, Bmal1, Bola3, Btbd1, Btg2, C18h18orf32, C1s, C4bpa, C4bpb, Ca3, Calm2, Canx, Cbs,
Cd1d1, Cd302, Cdc50a, Cdo1, Cebpa, Cept1, Cfi, Chpt1, Cib1, Cisd1, Clpx, Cltc, Cmbl, Col4a1, Comt, Cops9, Cox5a, Cox7b, Cp, Cpb2, Cpeb4, Creg1, Crem, Csad, Cth,
Ctsc, Cycs, Cyp1a2, Cyp2c11, Cyp2c22, Cyp51, Cyp7a1, Depp1, Dhtkd1, Dio1, Dmgdh, Dpyd, Dpys, Dram2, Dstn, Dusp11, Ebp, Ece1, Echdc1, Echs1, Eef1b2, Egfr, Fads1, Fasn, Fbp1,
Fcna, Fetub, Fgb, Fmo1, Fmo3, Fth1, G0s2, G6pc1, Gbe1, Gc, Gckr, Gk, Gls2, Glul, Gnmt, Gnpnat1, Golga7, Gsta3, H1f0, Hadhb, Hao2, Havcr1, Hibadh, Hikeshi, Hnrnpk,
Hp, Hrg, Hsd17b10, Hsd17b12, Hsd17b6, Hspb8, Hspe1, Icam1, Idi1, Ifngr1, Igfbp3, Inmt, Inpp5d, Insig2, Itih3, Itm2c, Kat2b, Kdelr2, Pnp, Kynu, Lamp2, Lamtor1, Lcat, Ldha, Ldhal1,
Lipc, LOC120102456, LOC685548, Ltap1, Macroh2a1, Mal2, Man1a1, Maob, Mat1a, Mbl1, Mdh2, Mgst1, Mpc1, Mrfap1, Mrpl15, Mrpl53, Mrps7, Msmo1, Mtch2, Ndfip1, Nedd4, Nfe2l2, Nit2, Nnt, Notch2,
Npm1, Nr1h4, Nrep, Nsdhl, Nt5e, Nudt4, Oas1k, Orm1, Otc, P4hb, Pah, Pcbp1, Pdia3, Pdia5, Pecr, Pfdn5, Pgrmc1, Pgrmc2, Phb2, Pklr, Plaa, Plg, Pmvk, Pnrc1, Pon2,
Ppa1, Ppif, Ppp1cb, Ppp1r3c, Prdx1, Prdx4, Prodh2, Prph, Psma5, Pts, Rab38, Ran, Rbm39, Rdh11, Rdh7, RGD1309362, RGD1565157, RGD1565889, Rheb, Rida, Rmnd5a, Rnase4, Rnf5, Rpl23, Rpl32,
Rps17, Rps20, Rps8, Sc5d, Scp2, Sdcbp, Sdhd, Sec11a, Sec22b, Selenof, Selenop, Sephs2, Serp1, Serpina10, Serpina3m, Serpind1, Sert1, Shfl, Shmt2, Sigmar1, Slc10a1, Slc16a1, Slc27a2, Slc2a2, Slc34a2,
Slc37a4, Slco1a1, Smim14, Snx3, Spcs3, Sptbn1, Sqor, Srsf11, Srsf5, Stac3, Sub1, Sult1a1, SULT1C1, Sult1e1, Sult2a1, Sumo3, Tbca, Tfrc, Timm10, Timm23, Timm8a1, Tm4sf4, Tm9sf2, Tmbim6, Tmed2,
Tmed7, Tmem254, Tmem97, Tmt1a, Tprg1l, Tpt1, Tram1, Tsc22d1, Tspan12, Txn1, Txndc12, Txnip, Ube2b, Ugp2, Ugt2b15, Uso1, Usp18, Vkorc1, Vmp1, Vps25, Vtn, Zfp36l1
